Organism: Homo sapiens
Source: Harmonizome dataset LINCS L1000 CMAP Signatures of Differentially Expressed Genes for Small Molecules
Set type: small molecule perturbation
Association: gene-small molecule associations by differential expression of gene following small molecule perturbation
Measurement: gene expression by L1000 assay

Increased expression (28):
SPON1, ABCG2, IGFBP2, CA2, PTPRK, TOB1, SYNM, SOCS2, AMDHD2, SERPINE2, RFX5, RAB29, CHST15, MAL, MAB21L2, REG3A, RAMP1, RASSF2, REG1A, PODXL, GARRE1, FABP7, RBP1, EXOSC4, CHI3L1,
PUF60, MVP, E2F2

Decreased expression (39):
1060P11.3, ADRB2, AKR1C1, AKR1C2, ALDH2, ARMCX2, ATP8A1, AUTS2, BEX1, CCN1, CCN2, CNN3, COL6A1, CTSH, CTSW, EGFR, EGR1, ETS1, FBLN1, G0S2, GRWD1, HSPB8, IGHM, IGKV1-5, IGL,
IGLV2-23, IL13RA2, LRRC17, MET, MYC, NR4A1, PFN2, PMAIP1, RHOB, SELENOP, SERPINA1, SFTPB, SNAP25, SPEN

Set: BRD-K49075727_nintedanib_MCF7_3_h_1.11_um
